15d carbamazepine
Rattus norvegicus, Enrichr library TG GATES 2020

Set type: genes differentially expressed in rat or human cells and tissues after a compound
Resource: https://toxico.nibiohn.go.jp/english/

Genes (127):
- Rb1 (RB transcriptional corepressor 1)
- Ugt2b34 (UDP glucuronosyltransferase 2 family, polypeptide B34)
- Ppp2r1b (protein phosphatase 2 scaffold subunit A beta)
- Tbccd1 (TBCC domain containing 1)
- Cdk2ap2 (cyclin-dependent kinase 2 associated protein 2)
- Adora2b (adenosine A2B receptor)
- Mnd1 (meiotic nuclear divisions 1)
- Nipal2 (NIPA-like domain containing 2)
- Tuba4a (tubulin, alpha 4A)
- Cav2 (caveolin 2)
- Mmgt1 (membrane magnesium transporter 1)
- Ca1 (carbonic anhydrase 1)
- Esr1 (estrogen receptor 1)
- Zdhhc23 (zDHHC palmitoyltransferase 23)
- Slc27a5 (solute carrier family 27 member 5)
- Ppp1r15b (protein phosphatase 1, regulatory subunit 15B)
- LOC100912602
- Asb5 (ankyrin repeat and SOCS box-containing 5)
- Prkab1 (protein kinase AMP-activated non-catalytic subunit beta 1)
- Slc22a8 (solute carrier family 22 member 8)
- Manf (mesencephalic astrocyte-derived neurotrophic factor)
- Pld1 (phospholipase D1)
- Pde4b (phosphodiesterase 4B)
- Anxa7 (annexin A7)
- Cyp1a1 (cytochrome P450, family 1, subfamily a, polypeptide 1)
- Epcam (epithelial cell adhesion molecule)
- Fbxo27 (F-box protein 27)
- Gsta3 (glutathione S-transferase alpha 3)
- Cib2 (calcium and integrin binding family member 2)
- Ccdc86 (coiled-coil domain containing 86)
- LOC102554026 (uncharacterized LOC102554026)
- Me1 (malic enzyme 1)
- Asns (asparagine synthetase (glutamine-hydrolyzing))
- Oaf (out at first homolog)
- Noct (nocturnin)
- Ahctf1 (AT hook containing transcription factor 1)
- Dusp6 (dual specificity phosphatase 6)
- Fmo5 (flavin containing dimethylaniline monoxygenase 5)
- Ca3 (carbonic anhydrase 3)
- Acat2 (acetyl-CoA acetyltransferase 2)
- Zfp189 (zinc finger protein 189)
- Dido1 (death inducer-obliterator 1)
- Dixdc1 (DIX domain containing 1)
- Adipor2 (adiponectin receptor 2)
- Igf2bp3 (insulin-like growth factor 2 mRNA binding protein 3)
- Ca2 (carbonic anhydrase 2)
- R3hdm2 (R3H domain containing 2)
- Lrp5 (LDL receptor related protein 5)
- Ugt2b1 (UDP glucuronosyltransferase 2 family, polypeptide B1)
- Sema3c (semaphorin 3C)
- Cyfip2 (cytoplasmic FMR1 interacting protein 2)
- Smpd3 (sphingomyelin phosphodiesterase 3)
- Ccnd1 (cyclin D1)
- Tmed3 (transmembrane p24 trafficking protein 3)
- Akr7a3 (aldo-keto reductase family 7 member A3)
- Cyp8b1 (cytochrome P450 family 8 subfamily B member 1)
- Slc34a2 (solute carrier family 34 member 2)
- Creg1 (cellular repressor of E1A-stimulated genes 1)
- Slc1a2 (solute carrier family 1 member 2)
- Meox2 (mesenchyme homeobox 2)
- Lgsn (lengsin, lens protein with glutamine synthetase domain)
- Nox4 (NADPH oxidase 4)
- Gpr146 (G protein-coupled receptor 146)
- Igll2 (immunoglobulin lambda like polypeptide 2)
- App (amyloid beta precursor protein)
- Hacl1 (2-hydroxyacyl-CoA lyase 1)
- Zwint (ZW10 interacting kinetochore protein)
- Angptl4 (angiopoietin-like 4)
- Cldn10 (claudin 10)
- Stac3 (SH3 and cysteine rich domain 3)
- Cimap1b (ciliary microtubule associated protein 1B)
- Casp12 (caspase 12)
- Nqo1 (NAD(P)H quinone dehydrogenase 1)
- Snx10 (sorting nexin 10)
- Sult2a6 (sulfotransferase family 2A, dehydroepiandrosterone (DHEA)-preferring, member 6)
- Lrtm2 (leucine rich repeat transmembrane protein 2)
- Abcc9 (ATP binding cassette subfamily C member 9)
- Cavin3 (caveolae associated protein 3)
- Psat1 (phosphoserine aminotransferase 1)
- Tfrc (transferrin receptor)
- Anpep (alanyl aminopeptidase, membrane)
- Gstm3 (glutathione S-transferase mu 3)
- Sri (sorcin)
- Ugt2b34l1 (UDP glucuronosyltransferase 2 family, polypeptide B34 like 1)
- Acyp2 (acylphosphatase 2)
- Gstm4 (glutathione S-transferase mu 4)
- Tk1 (thymidine kinase 1)
- Alkbh2 (alkB homolog 2, alpha-ketoglutarate-dependent dioxygenase)
- Abcg5 (ATP binding cassette subfamily G member 5)
- Mgst2 (microsomal glutathione S-transferase 2)
- Slc25a25 (solute carrier family 25 member 25)
- Uspl1 (ubiquitin specific peptidase like 1)
- Sgk1 (serum/glucocorticoid regulated kinase 1)
- Aimp1 (aminoacyl tRNA synthetase complex-interacting multifunctional protein 1)
- Zdhhc2 (zDHHC palmitoyltransferase 2)
- Plcxd2 (phosphatidylinositol-specific phospholipase C, X domain containing 2)
- LOC501038
- Tbc1d9 (TBC1 domain family member 9)
- Slc6a6 (solute carrier family 6 member 6)
- Tmem150c (transmembrane protein 150C)
- Chd1l (chromodomain helicase DNA binding protein 1-like)
- Gstt3 (glutathione S-transferase, theta 3)
- Tsc22d1 (TSC22 domain family, member 1)
- Arpp19 (cAMP-regulated phosphoprotein 19)
- Mpg (N-methylpurine-DNA glycosylase)
- Gsr (glutathione-disulfide reductase)
- Crot (carnitine O-octanoyltransferase)
- Egr1 (early growth response 1)
- Gsta4 (glutathione S-transferase alpha 4)
- Gnmt (glycine N-methyltransferase)
- Hspb1 (heat shock protein family B (small) member 1)
- Ephx1 (epoxide hydrolase 1)
- Dab1 (DAB adaptor protein 1)
- Enc1 (ectodermal-neural cortex 1)
- Reep6 (receptor accessory protein 6)
- Btg2 (BTG anti-proliferation factor 2)
- Abcg8 (ATP binding cassette subfamily G member 8)
- Slc13a4 (solute carrier family 13 member 4)
- ALDR5
- Pdk4 (pyruvate dehydrogenase kinase 4)
- Cyp4a8 (cytochrome P450, family 4, subfamily a, polypeptide 8)
- Slco1a6 (solute carrier organic anion transporter family, member 1a6)
- Lpl (lipoprotein lipase)
- Ugt2a1 (UDP glucuronosyltransferase family 2 member A1)
- Aldh1a1 (aldehyde dehydrogenase 1 family, member A1)
- Phlda3 (pleckstrin homology-like domain, family A, member 3)
- Lox (lysyl oxidase)
